# IGF1R.INSR LJP002 MCF10A 6H:BRD-K04833372-001-02-1:2

Organism: Homo sapiens
Source: KEA3, L1000FWD kinase drug targets library
Content: genes that change under drugs that target the kinase (L1000)

Genes (457):
HEPH, LAMP2, VAV3, LSM5, NME5, PHKA1, HLA-DRA, EPN2, MYO1D, ATP8A2, GALNT2, SPEN, ASS1, KLF2, VAMP7, LAMC2, IGFBP5, YPEL5, TOR1A, DLG5, PTP4A3, FEZ1, TSPAN13, FGF13, PLCB1,
AKAP12, FLG, DROSHA, APOLD1, CHIC2, HCAR3, BGN, SEMA3G, RPL37A, MTF2, EMP1, RELN, HEY1, TPRKB, FOLR1, PEG3, VAMP8, MEIS3P1, GAB2, SYNE2, ETV1, CDH11, BNIP3L, LONP2, GOSR1,
ADGRL1, KLHL9, BCAP31, LITAF, LEF1, RIPK4, ZBTB38, KCNH2, CHI3L2, CTTN, CDK5RAP3, TMEM176A, GPM6B, TRIOBP, CCL20, KRT5, AXL, HOXA5, MCAM, P4HA2, COBL, GLS, FOSL1, RAB40B, SAP30,
CAT, ADCY2, TFPI2, AXIN1, PTEN, RARRES1, PALLD, ZMYND8, SLC4A4, HSPH1, ATF5, HERC6, MCUR1, UGCG, CDCP1, ZNF22, SGCD, PTPRN2, YWHAB, LDLR, TGFBR2, GARRE1, IL18, ALOX5AP, IDO1,
ABAT, KIF23, DNTTIP2, RARRES2, MAGI2, CHORDC1, F3, CNN3, SNAI2, KPNA6, GPC3, IL1A, CHERP, CST1, RGS5, NUDT9, DDX10, KLF6, SPAG16, GOLM1, PHACTR4, IGF1R, CXADR, SPARC, TAGLN,
FBXO11, SPARCL1, CLDN1, TUBA4A, STMN2, PDXK, LDB2, GNA11, MXI1, ARG2, ANK3, FBP1, CETN2, ANK2, MALL, ID1, HNRNPD, LIG4, SRSF1, LAMB1, IRF8, ATP2A3, IRF4, ADGRG2, LSM6,
SFRP1, RALGDS, CD86, MMADHC, WWP1, WARS1, GATA3, F2RL1, FXYD2, CEACAM6, MEF2C, TXNDC9, WSB1, RGS2, PRKCI, AEBP1, RAB4A, TESC, SLPI, COL6A3, ENG, DBI, SUPT4H1, CDKN1B, MICALL1,
DUSP3, GPC1, RHOB, AGTR1, CDC20, HMGB2, TRIM2, DUSP2, CD69, TMSB15A, SCD5, IGHM, SERINC3, FZD5, IFI27, SLC27A3, KDM3A, NDUFB3, GAL, MAGT1, CES1, LMO3, IFI44, WDTC1, OLFM1,
HOXC10, HES1, APH1A, CDKN2C, UPK3B, NR2F2, TSC22D1, CXCL12, GPX3, PCP4, RGS1, SLC7A5, MAX, BEX3, AKR1B10, PGK1, NEBL, ALG8, XIST, PTCH1, SLC2A3, GLIPR1, SKP2, TIMM17B, KLK6,
CHN1, CDH1, PAM, AREG, SCAND1, PSIP1, MXRA5, CDC25A, NFATC3, ID4, DBN1, PLK2, PROM1, PLEKHA1, ELAPOR1, HBD, ADGRG6, PGAM1, DNAJB1, SFPQ, SPRY1, MYH10, NSDHL, CYP1B1, PLSCR4,
SESN1, CRELD2, SLC35F2, PLAAT3, ADD3, PTN, ARL4C, HTATIP2, CCL5, ISG20, CXCL14, ADM, ISG15, KRT23, STX7, MAPKAPK3, RRP1B, ALDH5A1, ATG3, EIF5B, PDLIM4, UCP2, HYOU1, SGK1, NFASC,
FGFR3, SLC1A1, PLXNB2, IGLL1, RGS13, IGFBP3, MAPK13, SORBS3, ASRGL1, TUBB3, NAP1L1, KIAA0753, MARCKSL1, SHCBP1, EGFR, TNNT1, TSPAN4, NR1D2, ALDH1A1, CFLAR, ETFA, RNF5, PRDX2, CYBA, IFIT1,
CREB3L2, REEP5, SERTAD2, SLC35D2, TPD52L1, STK17A, CD53, KCNS3, S100A9, CCDC93, NEU1, TRH, IGF1, DSP, AQP1, LY75, SLA, LUC7L3, RTN4, MAT2A, PIK3R1, NCK1, GSDME, ZNF451, TCN1,
KCNK1, SCGB1D2, SAMSN1, MYO1B, FSD1, HPGDS, ANXA9, SLIT2, SMARCA1, ABL1, CLTB, TFDP2, GATA6, MSMB, MME, SOX4, TFPI, BTG1, YWHAQ, TSPAN7, SSR4, GABRE, BAX, PTBP1, CHRDL1,
TIMP3, FOXG1, MYLIP, GDI2, AGRN, AKR1C2, TP53, FN1, HMGCS1, CMC4, NPR1, MSLN, PIK3CB, NUMA1, CLU, CALD1, TOX3, MT1E, RRAGD, STAR, PRUNE2, ZNF185, EPB41L3, TSC22D3, ECM2,
TNC, SCRG1, TRAC, NARS2, SCNN1A, MICAL2, AKR1C1, ADH1B, PHACTR2, KLHL24, SIK1, PRNP, CANT1, CHP1, IFI44L, UBE2E3, COX7A1, DDC, ARPC5, TMEM176B, MMP12, REG3A, DKK3, F11R, MTSS1,
RCAN2, S100P, MT1M, ZNF292, LRRC1, ENAH, LCP1, TBC1D31, IL1RN, L1CAM, CRBN, JMJD6, IL6ST, PLBD1, CHGB, ZW10, SPOCK2, LAPTM4B, IFITM1, ESD, SOSTDC1, LTF, WFS1, MT1F, ARMCX2,
CXCR4, SOCS1, DDAH1, CDC42, AP3D1, AKAP13, FMO2, MX2, IL17RB, ZFP36L2, ATP2B1, SAT1, TARBP1, CISH, TCF4, FBN2, CYP4B1, MRPL57, MOSPD1, KIF1B, COL9A3, MT1G, P3H2, GARS1, FKBP10,
MAFF, TXNL4B, DLK1, GREM1, RAI14, STAG2, SLC43A3
